Organism: Homo sapiens
Source: Enrichr library LINCS L1000 Chem Pert Consensus Sigs
Set type: genes differentially expressed after treatment with a drug or compound
Resource: https://maayanlab.cloud/sigcom-lincs/#/Download

Up-regulated or higher (238):
MAP2K5, PRC1, CKAP4, TARP, RNASEH1, MAGEA12, SCN3A, ITGA5, KYNU, MOCOS, WSB2, KLRF1, AKR1B1, SLC4A4, HSPA8, MNDA, MMP1, CHAC1, POLR2I, SLC38A1, MAST2, YWHAQ, ADCY7, LDOC1, PRUNE2,
EPN2, FCN1, AKR1C1, SMAGP, AKR1B10, NMU, TM4SF20, TCL1A, GRB10, RAP1GDS1, POLE2, HACD1, KIF14, RRM2, AK4, COG7, DOCK10, SNRNP40, PCK2, UCK2, PLBD1, P2RY14, CDH2, CLGN, MBOAT2,
ASPM, FPGS, IRAK1, NQO1, UBR4, FCER1A, ANK2, MCM10, ALDH3A1, NRP1, EIF1AY, GATA3, PTX3, ADAMDEC1, PRKACB, IRS2, FCGBP, BEX1, APBB2, ABCG2, IFRD2, ABCC4, GCLM, PHGDH, PSAT1,
FAR2, RNPS1, DHRS2, G6PD, HMGA2, SLC7A1, SHMT2, HMOX1, PCOLCE2, HSPA1A, DKK1, CBS, MGAM, NETO2, PLK1, KCNJ16, SEPHS1, GDI2, VEGFC, GZMH, RPL10, S100A12, PRKCA, TGFBI, XPOT,
ALCAM, ANPEP, LBR, TSC22D3, FKBP11, AKR1C2, S100P, RPS4Y1, VEGFA, OGT, SCG5, FGL2, BASP1, CX3CR1, CDKN3, REG1A, S100A8, HK2, DUSP3, FOXD1, PFN2, EXT1, CD69, BCR, GSR,
MTHFD2, CDC25B, ATP8A1, S100A9, ARPC1A, DNTT, PTGDR, TRIB3, PPBP, COL4A5, TRIM16, FUT8, STC2, MYBL1, FOXM1, ZMIZ1, IGFBP1, ERAP2, KAT2B, UGDH, LPIN1, AKR1C3, DEFA5, KRT81, EPHB2,
ELOVL6, FLG, HBD, NEK7, MAGEA6, CALML5, GLIPR1, TKT, PFKP, HMGCS1, AXL, ASNS, HAS2, TBL1XR1, DNAJC10, SERPINA1, CSTA, CDC20, BCAT1, MELK, SLC7A5, ARHGAP22, SLC16A1, MAGEA3, DEFA6,
SERPINB2, XYLT1, ESPL1, SLCO1B3, CDCA3, AGAP1, CEBPG, LCP1, MLH3, CAPRIN2, MME, SPINK1, LGR5, SLC7A11, SMAD1, PNMA2, GNAQ, JCHAIN, GALNT14, COL4A6, BOP1, ME1, ATP1A2, SENP7, CHIC2,
LOX, KDM5D, SLC2A5, TM4SF1, ODC1, TOX, DCK, PLOD2, ENO2, RASA1, APOB, HMGB2, UBE2E3, SYNM, ALDH1A1, DDIT4, ABCC2, EIF4EBP1, PSCA, S100A7, EIF2S2, APOA1, DNM1L, TFEC, REG3A,
JMJD6, FLNB, CIAO3, MAPKAPK5, TXNRD1, LYZ, GZMA, RTN1, RAN, GNLY, GALNT12, UCHL1, CDC42SE1

Down-regulated or lower (245):
A2M, AAMDC, ABAT, ACBD3, ACKR3, ADGRF5, ADIRF, ADO, AGT, AKAP8L, ALAS1, ANGPTL2, ANO1, AQP1, AREG, ARHGAP29, ARHGEF3, ARMCX1, ARMCX2, ASCL1, ASPN, ATF3, ATP2B2, ATP6V1G1, BCL3,
BGN, BRD2, BRD4, BTG2, C7, CASP9, CCDC47, CCN1, CCN2, CCND3, CD74, CDK7, CDKN1A, CDKN1C, CEACAM1, CEACAM5, CGA, CHERP, COL15A1, COL18A1, COL1A1, COL3A1, CPB1, CREM, CTR9,
CTSD, CTSH, CTSO, CTSV, CX3CL1, CXCL14, CYBA, DCN, DDB2, DEFB1, DEPTOR, DLK1, DNAJB1, DYRK3, EAPP, EEF1A2, EFHD1, EFNA1, EGR1, EGR3, ELF3, ENTPD3, EPHX1, ESR1, FABP4,
FAM53C, FASTKD5, FBLN1, FBP1, FCGRT, FGF9, FGFR3, FILIP1L, FOS, FOSB, FOXC1, FOXO1, FOXO4, FUCA1, GADD45B, GADD45G, GAS1, GCH1, GEM, GOLM1, GPC4, GPNMB, GPR143, GPX3, GPX7,
GRAMD4, GSTM3, GUCY1A1, HECA, HES1, HEY1, HLA-B, HLA-C, HLA-F, HS3ST1, HSPB8, ID1, ID2, ID4, IFIT1, IFITM1, IFITM2, IGF1, IGFBP4, IGFBP5, INHBB, IP6K2, IRF7, IRS1, ISG15,
ISYNA1, JUNB, KLF10, KLF9, KLHL24, KLK10, KRT13, KRT17, KRT23, LAMP5, LGALS3, LGALS3BP, LUM, MAF, MARCKSL1, MATN2, MCOLN1, MEIS2, MFAP2, MGP, MID1, MX1, MXRA5, MYH10, NDRG2,
NEDD9, NEU1, NFKBIA, NINJ1, NME5, NOTCH1, NR4A1, NR4A2, OLFM1, OLFML2B, PDCD4, PDLIM3, PDP1, PELI1, PPIG, PPM1D, PRDX2, RAB11FIP1, RAB40B, RAB9A, RARRES2, RBM15, RBP1, RETREG1, RGCC,
RGS2, RIDA, RPS6KA5, RTN2, RUNX3, SAP18, SAT1, SCGB1A1, SCGB2A1, SCGB2A2, SCPEP1, SDC2, SDC4, SDS, SELENOP, SERPINA3, SERPINF1, SERPING1, SESN1, SFRP4, SGK1, SH3BP5, SHROOM2, SIK1, SLC12A7,
SLC19A2, SLC2A10, SLC6A14, SLPI, SMARCA1, SNCAIP, SOCS2, SOX4, SOX9, SPAG1, SPARCL1, SPRY1, STAP2, SUSD4, SWAP70, TACSTD2, TCIM, TECR, TENT5A, TESC, TFF3, TGFB3, THBS2, THBS4, TMEM45A,
TMEM70, TNFSF10, TOB1, TRIM22, TRPS1, TXNIP, UCP2, UGCG, UQCRB, VCAM1, WEE1, WFDC2, WIPI1, YTHDF3, ZBTB18, ZBTB43, ZFHX4, ZNF195, ZNF331, ZNF443

Gene list: SID-26681509
